Organism: Homo sapiens
Source: Harmonizome dataset CM4AI KOLF21J CRISPRi Gene Perturbation Atlas
Set type: gene perturbation
Association: gene-gene perturbation associations by differential expression of gene A following perturbation of gene B
Measurement: gene expression by RNA-seq

Increased expression (228):
WEE2, CAPNS2, OR2B2, NRAP, PDZD9, GJB3, LMO1, AADACL3, UCP3, KCNJ1, PON1, PDIA2, CD14, SMOC1, CD274, LRRD1, CHADL, MAP3K7CL, VWA5B2, MAGEB16, OR52H1, IGFL4, LRG1, ASPA, MYOM3,
AVP, LGALS2, MYO1G, MRC1, ATP1A4, ADCYAP1, LOC102724877, CCDC87, HRG, DIO3, SLC37A2, B3GNT6, TRPV6, ADAMTSL2, PTGER4, DPPA3, SYCE3, NPIPA3, C1GALT1C1L, LRRC61, MUC20, FXYD2, ERLN, SMIM38, IRAG2,
RAG2, CCER2, VN1R1, APOBEC3H, ANO3, ASB4, CMKLR1, AJM1, CIROP, CBY2, WASL-DT, PNMA8C, CTXND1, RHEX, PEAK3, CPHXL, STPG3, MAJIN, ODAPH, GCSAM, IMPG1, UGT2B7, ESR1, SLC45A2, CYP3A4,
CD79A, TUBA3E, PCDHB15, RHOXF2, OR4N2, FPR2, KLRF1, RASAL3, PIWIL3, NDP, IL16, PXDC1, ZAR1L, SAMD11, VCX3A, PGA3, TSPO2, TACR2, MEP1A, TMEM150B, C18orf63, BTNL8, NANOGNB, UGT2B15, WFDC9,
SPINK9, SLC6A13, HSD17B1, CGB2, HSD11B1, RBMXL2, KRT15, NGB, RANBP3L, TFAP2A, CTF1, CCL25, KCNK9, PLSCR2, ZSCAN4, RSPH10B, TTC9B, PCDHGA3, PRTN3, IGLL1, PGR, SEL1L2, LOXHD1, KLHDC1, KCNA5,
LMX1A, SFTA2, CTSW, LYZ, WNT7B, MCCD1, PRR23A, BCO1, DHH, GRIN3A, ANKS4B, KLK7, SAMD7, FOXS1, AMIGO3, TEX38, CLCNKA, ANGPTL5, SLC51B, CD86, CHAD, OR11G2, KCNJ15, IFNE, PADI4,
ACADL, AMPD1, IRX4, SPINT4, IL17B, GPR174, ANGPTL3, SPDYE2B, PLGLB2, PLGLB1, ACKR3, ADAMTS18, CYBB, ABCA12, ZMYND10, PGAM2, NOXRED1, PDLIM3, C1QTNF3, NGLY1, ENDOD1, H3C13, NBPF8, OLFM3, CAMK1G,
AKAP14, TMEM170B, DMKN, MTLN, UBE2T, DPCD, ARPC4, GABRR1, ZNF875, KCNH4, MYLK3, SOD2, HIGD2A, PKD2L2, TLK2, RHPN2, ZBTB44, ATOSA, CYB561A3, TCEA2, CCDC34, TLE3, XPO4, BRDT, SLC18B1,
RBFOX2, CLDN20, CFAP74, SPATA22, ARF6, DDX25, GSKIP, MEIS3, DFFB, DZIP3, EDNRB, RBM4B, RASL12, NELFA, ZXDC, IMMP1L, GMEB2, BMAL1, IER3IP1, ARVCF, PKN1, RGS3, ASB6, RRP7A, FBXL7,
RIPK4, CDH6, ZNF837

Decreased expression (98):
IFIT1, GGN, DNAH7, GABRB2, KCNJ13, FAM120A, TSNAXIP1, DDX60L, PRB2, IFIT2, ASB14, MYCT1, KCNRG, TTLL9, COL15A1, HYPK, IL32, IL18R1, COL11A2, CIROZ, SYT5, SPAAR, KLHL10, MOG, CABCOCO1,
MINAR1, ACSBG2, MYOCOS, SLC2A5, GGACT, AWAT1, MUC16, NKD2, RUMY3, SSC5D, PRDM7, RUNDC3A, IL17C, MOB2, SLC2A4, FGF14, SLC38A7, H2AC20, CPM, PCDH9, CBFA2T3, CTRL, GNMT, PNMT, COCH,
FAXC, CDK15, CNGA4, HSPA12A, PHLDA1, RALYL, SLC35D1, ATP11B, CATSPER2, ZNF772, NDUFAF5, PUS7L, PNRC1, EIF4B, NPFFR2, SAFB, SGTA, ALG13, PCGF5, TACO1, RAC1, SKIC8, H4C9, FANK1, ZNG1F,
NFKBIA, CCDC121, TCF24, PGBD4, CNIH1, SPEF2, SYT3, TSG101, SLC66A1, HBEGF, EDA2R, CDH4, RSPH6A, HTR1E, ACHE, CD151, RHOT2, COX6C, MSRB2, TOMM40, PTPN1, PRPF18, RTKN2

Gene set: H2AC4
H2A clustered histone 4 (NCBI Entrez Gene Database, 8335)
